Set: NRL DEFICIENCY MOUSE GSE4051 CREEDSID GENE 264
Species: Mus musculus
Database: Enrichr library TF Perturbations Followed by Expression
Study: GSE4051
Set type: genes differentially expressed after knockdown, knockout, mutation or overexpression of the named gene
Resource: http://www.ncbi.nlm.nih.gov/geo/

Up-regulated or higher (233):
Abcb4, Abhd14b, Abhd3, Acbd6, Ackr4, Adcy2, Adrb1, Agl, Akap11, Alad, Aldh3a2, Ampd2, Ank1, Ankrd33, Asns, Atp10d, Atp5f1e, Atp5mf, Atp5pd, Atp6ap1, Atp6v0e2, C1qb, Cacna1h, Camk2b, Camk2n2,
Casp7, Cbx6, Ccdc136, Cdk5r2, Cdt1, Chchd10, Chgb, Chrnb4, Ckb, CKMT1A, Clcn3, Clu, Cngb3, Cox4i1, Cox6b1, Crot, Csnk2b, Ctss, Dct, Dpcd, Dusp26, Ece1, Eif1, Elfn1, Elob,
Elovl2, Elovl4, Elovl5, En2, Eno2, Epha10, Epha8, Erich6, Eya1, Fam185a, Fam89a, Fau, Fhip2b, Fkbp9, Fmn1, Fnip2, Gabarap, Gas2, Gdpd3, Gnat2, Gnb3, Gngt2, Gpat3, Gpr155, Gpsm3,
Guca1a, Guk1, GULOP, H2ac25, H2bc13, H2bc21, H2bc4, Hint1, Hk2, Hps4, Hsbp1l1, Hsdl1, Hspb6, Htra1, Idh3g, Ifrd1, Il18, Kcne2, Kctd9, Klc3, Klhl5, Krt18, Krtap3-2, Lig1, Map6,
Mims2, Moxd1, Mpdu1, Mppe1, Mrps21, Mtfp1, Mtnr1a, Naca, Ndufa13, Ndufa2, Ndufb3, Ndufs5, Ndufs6, Ndufv1, Nrcam, Ntm, Olfm1, Opn1sw, Osgep, Otop3, Otud7a, Otx2, P3h3, Pam16, Pank1,
Pard6b, Park7, Pcp2, Pde6c, Pde6g, Pde6h, Pde8b, Pdzd11, Pfdn5, Pgap4, Phpt1, Pink1, Plekhb2, Pnp, Pnpla3, Polr2i, Pomp, Prdm8, Prickle2, Prmt8, Psenen, Psmb5, Psmb7, Rab3a, Rcvrn,
Rerg, Rgl3, Riiad1, Romo1, Rp1l1, Rpl10, Rpl11, Rpl13, Rpl13a, Rpl18, Rpl18a, Rpl19, Rpl26, Rpl28, Rpl34, Rpl36, Rpl4, Rpl5, Rpl7a, Rpl8, Rplp1, Rplp2, Rps10, Rps11, Rps14,
Rps15, Rps19, Rps23, Rps26, Rps5, Rps7, Rps8, Rps9, Rtkn2, Rtn4rl1, Sall3, Scg3, Sde2, Septin4, Six6, Slc17a7, Slc1a7, Slc25a33, Slc30a4, Slc37a4, Slc49a4, Slc6a6, Slc7a5, Smim13, Smpdl3a,
Smug1, Snhg4, Snrpd1, Snrpd2, Socs3, Sptssa, Srebf1, Srl, Ssr2, Strip2, Sv2a, Svip, Syt9, Tafa3, Tmem229b, Tmsb4x, Tnfsf9, Trappc2l, Trhde, Trim17, Ttr, Tuft1, Tyrp1, Uqcc2, Uqcrh,
Usp2, Usp46, Vamp2, Vamp4, Wdr31, Wee2, Wscd2, Wwc1

Down-regulated or lower (236):
Dcc Acadm Adgrl3 Ago1 Aldh1a1 Aldh6a1 Ankrd16 Ap1s2 Ap2m1 Ap3s1 Appl2 Arhgap21 Arhgap44 Arid1a Armcx1 Armcx3 Atp11b Basp1 Bnip3 Brwd3 Cacna1d Cadm1 Cadps Cbln2 Cc2d2a
Ccdc126 Ccdc62 Ccna2 Ccndbp1 Ccng2 Ccp110 Cd164 Cd200 Cd24a Cdc42ep4 Cdh11 Cenpc1 Cep170 Cep290 Cers6 Chdh Chodl Chordc1 Cks2 Cnep1r1 Cnga1 Cngb1 Cnn3 Col6a1 Cpne1
Crabp1 Ctnna2 Ctnnd2 Cttnbp2 Dach2 Dhrs3 Dner Dpy19l4 Dusp1 Dync1i2 Rho Ebpl Ep300 Ezh2 F2r Fat1 Fat4 Fhod3 Fmnl2 Fnbp1l Fos Fosb Gad1 Gadd45a Gas1
Gca Gja1 Gje1 Gldc Glra2 Gnat1 Gnb1 Gpc2 Gpr137c Gprasp1 Gria2 Gria3 Grm7 Gyg1 Hipk3 Hivep1 Hps5 Igdcc4 Igf2bp2 Insig1 Iqsec3 Ireb2 Ist1 Itgb8 Jchain
Jun Kcnc2 Kdm1b Klhl7 Lamp2 Lamp5 Nrl Leng8 Lhfpl6 Lhx2 Lmo1 Lratd2 Lrch2 Lrif1 Lrp4 Lrrfip1 Macroh2a2 Man1c1 Mapk1ip1l Mbip Megf10 Meis2 Mettl3 Mex3a Miat
Mical3 Mki67 Mlf1 Mtx2 Myb Myo9a Naa20 Nadk2 Nalf1 Ncapg2 Ndrg4 Neurog2 Nhlh2 Ninl Nnat Nnt Nr2e3 Nr2f1 Nrbp2 Nsg2 Osbpl8 Pax7 Pde6b Pdpn Perp
Phldb2 Pik3r3 Pipox Pitrm1 Pla2r1 Plekha2 Ppip5k2 Ppp1r17 Ppp2r2b Prc1 Prkar2b Prkd1 Proser2 Psd2 Ptprz1 Pxdn Rdh12 Reck Reep6 Ret Ric8b Rims1 Rnd3 Sag Robo1
Rom1 Rorb Rpgr Rraga Rrm2 Samd7 Sat1 Scn3a Scube3 Sema4g Sertad4 Sh3bgrl Shisa2 Sinhcaf Sipa1l3 Slc27a2 Slc38a6 Slc6a1 Snhg11 Snhg14 Snord47 Sox2 Spata1 Spock3 Srek1
St6gal2 Sulf2 Synpr Tbc1d8 Tdrd7 Tfap2a Tfap2b Tigd3 Timm21 Tmeff1 Tmem18 Tmem68 Tmtc2 Tnfaip6 Tox3 Trank1 Trappc8 Trpc3 Tshz3 Tspan6 Ttc9 Tubb2a Ubp1 Uimc1 Vamp7
Vim Vstm2a Wdr11 Wsb1 Ypel4 Zbtb11 Zcchc9 Zfc3h1 Zfp647 Zscan26 Zup1
